Organism: Homo sapiens
Source: Enrichr library Sciplex Drug Perturbation Signatures 2025
Set type: genes differentially expressed after treatment with a drug or compound
Resource: https://jaspar.elixir.no/

Up-regulated or higher (499):
MAP2K7 USP12 LATS1 TNRC6C DYNC1LI1 SEPTIN6 MARK4 DRC8 LASP1 TSPAN14 ITCH MFSD11 EXOC4 STRN SUPT16H TRIM27 SIMC1 CDC73 NUP210 RABGAP1L CST3 FBXO11 MBTD1 SRPK1 NIPA1
SLC2A13 SLC6A6 KCNMB3 RILPL1 SMG7 RBM15 MPG EP300 DOCK9 MAP1B IWS1 PPP1R12A CAVIN1 WNT5B CARS1 ATP6V1D GDNF GNPDA1 KLHL23 PDE8A MARCHF7 CDKAL1 CYTH1 UIMC1 PDE4D
VCL KMT2E SQSTM1 PAXIP1 SMC6 PIP5K1A RHAG ABHD5 CMAS PIAS2 HP1BP3 NFAT5 UBR5 XKR3 IQGAP2 KDM3B ATAD3A RPL3 SETD3 SERTAD2 BRI3BP SLC71A2 PKN2 LARP4B COBLL1
DIP2B UBQLN1 GON4L TUBD1 MORF4L1 STAT5B ZNF804B COP1 CHST11 TBL1XR1 ZNF431 RRP36 STX7 RAPGEF1 PTGES3 BLVRB FAM241A SPPL3 MCAM GSE1 ATXN2 KMT2A RPL5 MICU2 SCYL2
RGS20 GTPBP4 RERE OGFOD1 HIF1A HEATR5A JARID2 PMEPA1 SIK3 RPS27A CUL5 PFN1 ARID3A QSOX2 ATOSA RAD21 SPATS2 HIPK2 SCAI TCF3 PHLPP2 NUFIP2 SUSD1 MFHAS1 SLC25A5
MYO1D GLG1 TCF7L2 TCF12 PRC1 CHD9 COPG2 USP34 CHD1 INPP5B CELF1 MAN1A1 G2E3 NAA25 COG4 PLCL1 PKM STEAP1B POLK RCOR1 ADGRE5 SNX3 RYBP WWP1 RPL13A
SH3GL1 COX4I1 GOLM2 SETX DESI2 FRMD3 SRRM2 GDA CALU NUDC NOL4L WT1 MED25 GSPT1 TUT4 MAPK1 PRKRIP1 LONP2 SLC6A4 DSCAM TXNRD2 ATRX MIDN RAB31 ZNF644
BAZ1B HDHD3 SKA2 MAML2 RNF41 RAPGEF2 SCAP RALGAPB RNPS1 NSMAF IARS1 KCNQ5 PIAS1 CDC42BPB DNAJB14 AMBRA1 EPB41 DOCK2 CUTC PUM3 AIRIM VWDE SIRAL2 HS3ST3A1 RNF13
GMPS MAPKAP1 KANSL2 MED14 MED23 ANXA7 PRIM2 KIF1B DNM1 YME1L1 NUP153 ELAPOR2 SORCS1 ANAPC10 RPL31 IGF2BP2 IPO7 TRAP1 MMS22L ARHGAP6 ZNF124 RPL30 RPLP1 MRPL14 NVL
NR6A1 RPTOR SENP1 SETD5 SPAG9 FARS2 MDN1 FCF1 OLA1 MAPKAPK5 ATPAF1 EEF2K PRP4K CPEB4 ZC3HAV1 IGF2BP3 UXS1 PPP2CB BMP2K ZYG11A DENND5B FYN HIC2 ZFR DNAH14
EVI5 CARD11 PFDN5 MORC3 TAPBP RNF213 ZEB2 FAM193A CPPED1 UTP20 NEDD4L RAD51B TANGO2 ABL2 ZSWIM8 ANKRD17 ATAD3B ACVR1B MARCHF8 TMEM165 SLCO2B1 ILF3 HPCAL1 CENPB RPS29
LAMP1 DHDDS ATP11B PPP2R5C PHGDH STIM1 MACF1 ABL1 RPRD2 IGF2BP1 ELOVL7 HBG1 SORT1 SRMS QRICH1 DNPEP IMMP2L KDELR1 EFL1 SEPTIN11 B2M HMOX2 PRMT7 IFT88 SMAD2
SLC22A23 AQR SMARCC2 SPCS2 PPP1R9B COPB1 NPRL3 MAPK14 ADIPOR2 CORO1C MYLIP LARP1B RPRD1A ARHGAP28 UBL4A SLC5A3 SNX25 TARS1 IREB2 PGGT1B ACVR1 MYO9B FOXK1 CREBBP TMEM135
ACAP3 BIRC6 POLE KPNB1 DLGAP3 FAM135A IGFBP4 TTC28 NIPSNAP2 HIVEP1 NCOR1 WIPI2 HMGB1 FBXW7 GNGT1 NFIA WDSUB1 MBNL1 PROC DYNLT1 MBOAT2 N4BP2L2 RAB10 VEZT RAB8B
RCC1L PPTC7 TRIM33 ARAP3 ASXL2 ADAMTS6 UBR3 UBE2R2 SMG1 PPFIA1 PCDHB16 CEP170 CDK17 MKLN1 EPC1 GIPR UQCC1 RNF24 PLEKHM2 CLEC16A TMEM131 MTA3 TYW1B TGFB1 BCL2L1
QSER1 PTBP3 ARHGAP35 SLC35F2 DNAJC11 BRIP1 NUP188 HBS1L CA12 ILRUN WDR37 EIF4E TRPC4AP TGFBR1 CLSPN AUH LIN9 SPRED2 PIP4K2A ACOD1 PLD3 PFKFB4 DCHS2 EZR ACTN4
USP6NL MUC19 BCAT2 ADGRB3 KPNA6 ANKRD16 TAF2 RFC3 KAT6A PSMF1 ARID4B KDM2B VPS13B METAP1D SIPA1L1 RPS24 VPS13D TUSC3 CDYL CLCN6 SRFBP1 TBC1D5 ZNF609 CCS VPS54
ZFAND1 BRD4 RUVBL2 PIP5K1C ALKBH4 UNC13D FLOT1 SETDB1 CDK6 DNAJA1 FAM168A SP3 EIF4G3 TAF3 WDR4 PDIA3 PPP2R1B RLF ZFC3H1 ZBTB38 NKTR UBE2G1 GIT2 LBR CKAP5
TNFRSF1B PTDSS1 TNPO3 TRIM24 PTPDC1 LCORL TLK1 DNM1L ST3GAL2 SCN9A NSUN6 VPS26A GATAD2B CHPT1 UBAP1 CRADD KLHL20 KRT18 PTTG1IP ZER1 ACTG1 ROBO2 UBE2E1 STRIP2 ZDHHC14
CDCP1 FBXO28 EARS2 MYO3B ATF6B TTC27 TTL ANGPT1 SCAF4 CDC14A NIBAN2 SYNGAP1 SUZ12 LDHB NRIP1 CSE1L WEE1 PRPF40A OTUB1 TASOR2 UBE2L3 DOT1L FNBP4 PIGL

Down-regulated or lower (500):
NOL9, YIF1B, PPP2R5A, CARS2, TFR2, RBL1, LRRC8B, RASA2, RALY, LMNB1, SUPT3H, FGF13, SNAP29, GFPT1, UBE2K, GTF3C4, LARS2, CANX, TXLNA, HEATR1, SCARB1, EIF4G1, KIF2C, RPS5, TENT2,
AGPAT3, MBOAT7, CDK12, CDK5RAP2, RPL12, RBBP4, AEBP2, ATAD2, STRBP, STON2, CERS6, HMGCR, NUP160, YES1, GBE1, SND1, NSUN2, SERP1, STARD7, LRCH1, FBXL13, MELK, DNAJC5, HAT1, JADE3,
FAM117A, AP2A2, ORC3, NFYC, KATNA1, CHCHD3, CEP350, UBR1, OGDH, MRPS18B, RPL27A, MCU, CCT2, COASY, HIP1, AARS1, ZNRF3, TMEM116, RMND1, GART, DCBLD2, RHOA, PICALM, PIGU, MRE11,
SF3A3, KIAA1586, HSP90AB1, DHX9, ABCC5, ZNF430, EVL, HNRNPF, KANSL1, AP3B1, TUBB, ARID2, RNASE3, JAK1, ZDHHC9, TLE5, NDFIP1, TMEM120B, SRRM1, TAF15, DPP7, STX18, SAMD4A, FAM171A1, RPS6,
NCALD, CSNK1A1, UBR4, ZNF326, NSRP1, R3HDM1, XPO5, FER, ATAD5, XPO1, GALNT11, MXD1, CCAR1, FDPS, MFSD2B, LONP1, SUCLG2, GINM1, DMD, ARMC8, SLC39A11, FAF1, TONSL, CREB3L2, ZNF280D,
GNAI3, ZRANB3, SLC35D4, ABHD3, EFCAB14, UGGT1, CREB3L1, WRN, MFN2, PCDH9, GOSR1, SREBF2, BOD1L1, PHB1, ARB2A, CDC42SE2, MAST2, PRRC2C, TLN1, RUSC2, SMYD3, TAMM41, GOLGB1, KLHL5, DNAJC7,
ZNF367, MSI2, RSBN1L, DDB2, CENPC, SLC3A2, HELZ, PABPC1, FBXO17, ELP2, H2AC6, STT3A, PBK, KDM5A, NEBL, LSM2, SMIM44, PI4KB, CFLAR, CBFA2T2, PTK2, MCM10, ABCB8, RO60, SRSF4,
ANKLE2, RNF217, SLTM, DCAF6, SLC2A3, PACSIN2, PARD3, TNPO1, RARS1, DCP1A, ZGRF1, DARS1, SSBP3, CEP295, ATP6V0E1, TOR1AIP2, POLA1, SATB2, ANKRD28, GSK3B, NUP98, DST, SDF4, NOP58, RSRC1,
RELN, TES, RPS19, PRDX5, LRP12, PSMA3, RALGAPA1, STK24, AK1, DCAKD, CDK7, HECTD1, MCM7, CHKA, DYNC1H1, DIAPH1, OSBPL3, HMGCS1, CLIP1, GATAD2A, NCAPG2, ENO1, ATG5, SMARCAD1, RPL14,
SPIDR, PRKX, DDX6, KNTC1, TGFBR3, LPIN2, SH3D19, SSRP1, BAZ2B, ZBTB20, RDX, RPS18, MSN, PHTF2, MRPL13, EEF1D, PRKDC, BSG, NISCH, SPC25, LSG1, NRDC, KIF18B, CLSTN1, ZNF207,
TMBIM6, STMN1, ZRANB2, DCP2, INTS11, MAGT1, RNF138, FAM13A, TRAPPC8, TNPO2, GRB2, PDSS2, TJP1, ZNF587, CMC4, RABEPK, TIMM17A, MYDGF, ZFPM2, GPHN, HFM1, TRIM37, ATG10, LUZP1, GAPDH,
BRCA1, RPLP0, ATP2A2, CMTM4, SLC44A5, AHCTF1, RCSD1, HSP90AA1, DHX57, RTL10, CFH, UBA6, SLC38A9, SIK2, ZCCHC14, HDAC7, RANBP1, WASL, GPATCH8, MYO18B, GALNTL6, BTRC, LYN, PTPRA, AAK1,
DDX39B, SEC31A, PPIB, EHMT1, GCC2, PCMT1, PTPN2, NOA1, PABPC1L, TICRR, NUP43, TATDN3, FAF2, CPQ, FTH1, SRGN, ZCCHC10, ADGRV1, ATXN7, ELOVL6, SETD2, DAAM1, KHSRP, NSD1, SBNO1,
GNPAT, CA8, MDH2, CPED1, SLC1A5, IQGAP1, SAFB, AGO2, MRPS27, DHX15, NUP54, REV3L, VPS72, SLC10A7, GYPC, LIMD1, AGAP1, ZCCHC7, PAFAH1B1, RNGTT, MTERF1, ITFG2, CERT1, DEAF1, ARL15,
CSDE1, ALMS1, KANK2, PSMB1, SNX8, ATP5F1B, ARHGAP17, TAF1, SLC24A4, ARHGAP18, MAN2A1, TAF12, DNAH8, STIL, NCOA4, MARCHF3, MSH2, ST3GAL3, SCFD2, NPEPPS, FASTKD1, GPBP1L1, HNRNPU, POTEF, CMSS1,
CUX1, SMC1A, VWA8, GRAP2, BRWD3, ANKRD11, SENP7, AP2M1, UBA52, CCDC47, HBE1, KMT5B, E2F3, DDOST, H2BC11, RFX7, TMEM209, TSLIG1, NFATC2IP, PPP6R3, BMAL2, CDC45, MAP4, RHOT1, ASPM,
ACBD6, RPS6KA5, MLLT10, TCAF1, SPG11, ARFGEF1, SINHCAF, ZXDC, WWOX, STAU1, ZNF121, RABEP1, ARID1A, SHLD2, STAT5A, SET, RABGAP1, TAOK1, ATF5, EFTUD2, KIF21A, FNDC3B, DPP9, CCDC88A, TMEM230,
RPAP2, DBF4B, MAD1L1, GNL2, EPRS1, RPS11, CLIC4, LRP8, DLK1, PXDN, DIS3L2, MYCBP2, FOSL1, SFPQ, ERGIC1, RBM33, RPLP2, ZNF440, GLCCI1, RAB3GAP2, EGLN1, UBE2H, MINDY2, VHL, DHRS7B,
SLC25A33, ATXN7L1, DSTYK, KRT8, COA1, NLRP1, ACSM3, GALK2, VTA1, LRRC4B, PITX1, FLNA, MACC1, AOPEP, CCT3, APRT, MTMR12, MOB3B, ELL2, CDK4, CBFB, NBAS, ANKRD13A, YEATS2, STAG2,
SYCP2L, RIOK1, WDPCP, RRM1, CAP1, RHBDD1, SAMSN1, FBXO42, MED13, PPM1D, GIGYF2, CWC22, LAMP2, ATG7, CD55, STXBP5, HSPA9, CENPU, EIF2B3, FHIT, NCAM2, THRB, RCOR3, FAM13B, STRN3

Set: K562 CURCUMIN 10NM 24H
